cyclobenzaprine
Homo sapiens, DSigDB

Evidence: expression signature from Connectivity Map microarrays

Up in MCF7 cells (1):
- HMGCS1 (3-hydroxy-3-methylglutaryl-CoA synthase 1)

Up in PC3 cells (8):
CHAC1, DNAJB9, DDIT3, INSIG1, HERPUD1, PTGS2, CDKN1A, RGS4
